Gene set: BRD-K04887706_AKT-inhibitor-1-2_SKBR3_24_h_0.12_um
Species: Homo sapiens
Database: Harmonizome dataset LINCS L1000 CMAP Signatures of Differentially Expressed Genes for Small Molecules
Set type: small molecule perturbation
Association: gene-small molecule associations by differential expression of gene following small molecule perturbation
Measurement: gene expression by L1000 assay

Increased expression (52):
1060P11.3 ADIRF CCL4 CCR7 CD9 CHST2 CREM CSTA CTBP2 CYP4B1 CYTH1 DDX3Y FABP6 FEZ1 FHL1 GATA6 GMPR H1-0 HERC6 IFIT1 INAVA JADE2 KCNMA1 KDM5D KRT19
LCN2 LGALS3 LGR5 MAMLD1 MICALL1 MUC16 MX1 MX2 NAMPT NIBAN1 NR4A2 PCP4 PDZRN3 PITPNC1 PMP22 PRUNE2 PTGES REG1B RPS4Y1 RRAS2 SATB1 SLC22A4 SNAI2 SNX11 TRIB2
TST ZFPM2

Decreased expression (29):
DAPK1, VNN1, IMPA2, TRPS1, GPM6B, LY96, SULT1C2, LHFPL6, CYB5A, PLS3, TFPI, PCSK6, IL32, BEX3, C1QB, NPY1R, MT1E, ADGRG2, EIF5A, MT1X, CTSC, CPVL, TSPAN13, C1QA, CSRP2,
CAV1, NPDC1, CXCL14, CRABP1
